Gene set: FANCA
Species: Homo sapiens
Database: Enrichr library LINCS L1000 CRISPR KO Consensus Sigs
Set type: genes differentially expressed after knockdown, knockout, mutation or overexpression of the named gene
Resource: https://maayanlab.cloud/sigcom-lincs/#/Download

Up-regulated or higher (246):
AACS ABCA3 ACACB ACADVL ACKR3 ACOT7 ACTA1 ACTN4 ADCY9 ADGRE5 ADGRL2 AFF1 AKAP12 AMOTL2 ANK2 ANO1 ANXA3 AOC3 ARG2 ARMCX1 ARMCX2 ASAP1 AURKB BAHCC1 BID
BRD4 BST2 C7 CALCA CALCB CALML5 CARM1 CAV1 CCND3 CD55 CDIPT CDKN1A CDV3 CEMIP2 CFD CLIP2 CNDP2 COL14A1 COL16A1 COX7A1 CPSF6 CRYBG3 CTSC CXCL12 CXCL14
CYB5R2 DCLK1 DEGS1 DNAJB2 DPT DSG1 DUSP7 DYNC1H1 DYSF ECPAS EEF1A2 EIF3B EIF4G1 EPB41L3 EPHA2 ESRP2 ESYT1 FABP4 FAM50A FBP1 FBXW7 FGFR1 FIS1 FLNA FLRT3
FNBP4 FUS FXYD6 G0S2 GAB2 GALNT6 GOLGA8A GOLM1 GP1BB GSTT1 GULP1 GYS1 HAL HERC5 HNRNPAB HNRNPM HOXC6 HSPA1A HSPA6 HSPB8 HYOU1 IFI27 IFI44L IFIT1 IFIT3
IGF1 IGF1R IL32 IMPDH1 INSR IRF7 ISG15 ITIH5 KDM5D KLC1 KLF6 KLF7 KMT2A KRT1 L1CAM LAMP1 LGALS3BP LIG1 LPCAT1 LRRFIP1 LSM5 LY6E MAFB MAT2A MCAM
MCM7 MFAP4 MGLL MGP MICAL1 MKNK2 MLXIP MPDZ MSN MT2A MVP MX1 MX2 MYBL2 MYO1B NAV2 NBEAL2 NECTIN2 NELL2 NFATC3 NFIB NID1 NINL NKTR NOLC1
NPIPA1 NR4A2 NUCLEOLIN NUDT9 NUMA1 NVL OAS3 OASL PAN2 PBX3 PCBP1 PDZK1IP1 PEBP1 PER1 PIK3CD PILRB PLA1A PLAAT3 PLCB4 PLIN2 PLOD3 PLXNB2 PMM2 PNN PRKD2
PRSS8 PSMD2 PTGER3 PXDN PYCARD RAB38 RAP1GAP2 RASA4 RBM26 RBM5 RBM6 RET RETREG1 RHBDF1 RNF10 RNF167 RPL10 RPS4Y1 RRAD RUFY2 SASH1 SCNN1A SCRIB SCUBE2 SEMA3B
SEMA3G SETBP1 SETD5 SF1 SFRP1 SH3BGRL3 SLC19A2 SLC39A6 SLC43A3 SLC67A1 SLC6A14 SLIT2 SMARCC2 SPAG5 SPG7 SRRT SRSF6 SSBP2 STK10 STX16 SYBU TACC2 TENT5A TFF1 TFPI2
THBS4 TJP2 TMEM45A TNFRSF10B TNIP1 TNS1 TRIM22 TRIP6 TSPAN8 TTC39A UBR4 UCP2 ULK1 USP4 XBP1 XPO7 YY1AP1 ZDHHC7 ZFAND5 ZMYND8 ZYX

Down-regulated or lower (247):
ABCC4, ACOT13, ACTR3, ACYP2, ADAM28, ADAMDEC1, ADD3, ADH5, ADIRF, ADORA2B, AGT, AKR1C1, AKR1C2, AKR1C3, ALDH3A2, ALDH6A1, ALOX5AP, ANGPT1, ANXA1, APOBEC3G, APOC1, APOC2, AQP4, ARHGAP22, ATP5F1C,
BAALC, BAMBI, BBOX1, C3, CAMK2N1, CAPZA2, CD38, CD48, CD58, CD59, CD69, CD9, CDKN3, CEMIP, CEP70, CHI3L1, CHI3L2, CLCA1, CLCA4, CLCN3, CLU, CNN3, CNR1, COL11A1, COMMD3,
COMMD8, COPS7A, COX7A2, CP, CPA3, CRIPT, CSTA, CYB5R4, DCK, DEFA5, DEPTOR, DHRS3, DIPK1A, DKK1, DMAC2L, DNAJC6, DOK5, DRC9, DUSP2, DYNC1I1, EAF2, EFHC2, ELP4, EMX2, ENC1,
EREG, EVI2A, FABP7, FAIM, FCER1A, FCGBP, FGFR3, FOLR1, FOXF2, FPR1, FTH1, GALNT1, GCLC, GFAP, GJA1, GLUD1, GLUD2, GMNN, GNG10, GOLPH3L, GOLT1B, GPM6A, GPN1, GPR88, GRIA2,
GSTO1, GTF2A2, HDDC2, HMGCS2, HNMT, HPGD, HPGDS, HTRA1, IGFBP1, IL7R, IRF6, ITGAE, ITGB3BP, ITGB4, KCNJ2, KLRB1, KRAS, KRT13, KRT15, KRT19, KRT5, KRT6A, LCN2, LEF1, LIPA,
LMO4, LOX, LTBP1, LTF, MAD2L1, MAGEA3, MAGEA6, MAP7, MGAT2, MGST2, MMP1, MMP12, MPC2, MRPL13, MRPL39, MRPL58, MT3, NDFIP1, NDUFB5, NEK2, NME5, NNMT, NPC2, NR2F1, NRGN,
NSL1, NXT2, OLR1, PCLAF, PCSK1, PDCD10, PDGFRA, PEA15, PECR, PERP, PEX2, PIR, PLPPR1, PLPPR4, PMP2, PMP22, POLB, POLE2, PPA2, PRDX4, PRKACB, PRKD3, PRSS21, PSMD10, PSPH,
PTPRD, PTTG1, PTX3, RAD1, RCN2, RGCC, RGS1, RNASE1, RPA3, RPS5, RSL24D1, S100A2, S100A8, S100A9, SAR1B, SAT1, SCN3A, SCRG1, SDHAF3, SELENOF, SERPINE2, SERPINI1, SKAP2, SKP1, SLC14A1,
SLC15A2, SLC16A4, SLC1A3, SLC2A5, SLC38A6, SLC44A4, SLC7A11, SLCO1B3, SNAI2, SOD1, SPINK2, SPINK4, SPOCK1, SPON1, SPRR3, SRC, SRGN, ST18, STX8, TBC1D31, TCEAL1, TF, TFEC, THAP1, TIMM22,
TIPRL, TM4SF1, TMEM106B, TMEM14A, TMEM14B, TMEM158, TMEM267, TMEM38B, TNFAIP3, TPSAB1, TPSB2, TRIB2, TRIM29, TSPAN5, TSPAN6, TTC33, UPK1B, VCAM1, VSIG4, VSNL1, ZCCHC10, ZNF226
